# CPC019 MCF7 24H-BRD-K48803730-10.0

Organism: Homo sapiens
Source: Enrichr library LINCS L1000 Chem Pert
Set type: genes differentially expressed after treatment with a drug or compound
Resource: https://clue.io/

Up-regulated or higher (76):
ABCF2, ADH5, AKR1C3, AKT3, ALDH1L1, ALOX5AP, ANKRD12, APOE, ATP6V0E1, BMP3, BNC2, BRD3OS, CALY, CAPRIN1, CARD10, CASKIN2, CCDC144A, CCL18, CCNA2, CD209, CD81, CDC20, CFH, CHN2, CLEC16A,
CLN3, CRYGB, DBP, DDX31, DECR2, DEFB1, DICER1, DKFZP434A062, DPT, DSG2, DUSP22, EP300, FGFR4, FIS1, FRMPD4, GAPDH, GHR, GPATCH1, GTPBP8, H2BC8, HOXB8, ID4, IDUA, IFT122, IGF1R,
IL16, ING1, ITGA2, ITGB4, JAG2, KBTBD11, KCNK10, KDM3A, LSM14A, MARS1, MRM2, NEU2, NPR2, NR0B2, NRF1, PECR, PLS1, PTK2B, RELB, SNX6, TBC1D9, TCP11L1, TM4SF1, TRIM2, UGT8,
ZNF148

Down-regulated or lower (23):
ACTL7B, ADI1, ANO10, ATAD3A, BABAM2, BCAP29, BECN1, BMP8B, CAT, CNOT4, DUSP4, EED, EIF4EBP1, EPB41L2, FKBP4, GABRP, GUCA2B, IFNA2, JMJD6, KIFBP, STAT5B, TFDP1, TGFBR2
